Organism: Homo sapiens
Source: Harmonizome dataset LINCS L1000 CMAP CRISPR Knockout Consensus Signatures
Set type: gene perturbation
Association: gene-gene associations by differential expression of gene A following perturbation of gene B
Measurement: gene expression by L1000 assay

Increased expression (250):
XIC, MX1, CCN2, IFI27, RGCC, SCGB2A1, CX3CL1, IFI44L, ID1, CHI3L1, LAMP3, ID4, AZGP1, TFPI2, MT1E, HMOX1, IFIT1, IFI44, CDH5, CRABP2, GSTA1, MECOM, AREG, WARS1, CFI,
ATF3, ID3, ISG15, TRIM22, PODXL, EGR1, PFKFB3, KLK10, ITGA6, CLIC5, SPON1, HBEGF, ALDH1A1, TNFSF10, CXCR4, GBP1, SOX17, GAB2, CCNA2, MT1X, CD93, MET, PXDN, PPP1R15A, VWF,
ABLIM1, KLF6, MMP10, TIE1, PELI1, GABRP, CXCL10, G0S2, IGFBP2, MT1H, MT1HL1, GARS1, CYP4B1, IFI16, CD34, FOLR1, ISG20, SCNN1A, RIGI, F2RL1, AUTS2, IGFBP6, RGS16, EGR2, CLPX,
PDZD2, PDGFD, DDX60, LGR5, ADGRF5, MSX1, PLEKHB1, STK10, IFITM3, ACKR3, GPX3, MPPED2, LAMB3, KDR, PPP1R13B, SIRT3, SPRED2, ANGPT2, SOX11, ASNS, ZBTB10, FABP4, BTG3, GLUL, FOXO1,
KLF4, SELE, IFIH1, IRF9, HLA-DQA1, MT1G, IL6R, HERC6, NDRG1, NFKBIA, MUC16, ALAS1, HSPA6, ADAMTS5, ADH1C, MT1M, HSPA5, ELL2, MFAP5, CTSB, EPHA2, CHST15, NXN, SEC14L1, HYAL1,
SLC39A8, NOTCH1, RPS6KA2, UFM1, MEOX2, AQP1, RNPS1, PEG10, GRB10, LIPG, BST2, CUX1, KRT6A, RGS13, FOSB, EMX2, ISLR, C3, ADGRL4, RAPGEF5, KRT14, GRB7, TGFBI, CD55, RNASE1,
PTPRE, GDF15, PLEKHM1, SFRP4, MEF2A, CEBPB, COMP, TCTA, DNAJB6, EGFL6, GSTP1, AKAP12, MN1, FRY, PRSS8, FLT1, PRKD2, MALL, SERPINB1, GRAMD2B, USP18, MMP9, PMM2, HSPH1, FXYD5,
CDC20, TCF4, BRD4, TNFRSF10B, RAPGEF2, TNIP1, OGN, POLR2D, OLFML2A, ZBED2, CEBPG, SMURF1, TOX, SP100, PSMD3, CDC42EP3, OAS2, EMCN, MYO1D, CP, CLDN4, SCAF4, WFDC2, IRF7, ABCG1,
SLC6A14, NEDD9, CD163, LEFTY1, KRT7, VEGFA, MTUS1, CXCL12, ECM1, CNN3, TPPP3, AK1, TGFBR2, GRK5, TCF7L1, TGM2, IFIT3, LRP4, VTCN1, DPP4, LRIG1, SERPINB5, MYO1B, MPRIP, FAM171A1,
MUC2, RTN4, JUP, CREB3L2, ZC3HAV1, INAVA, MEF2C, EHD4, DCHS1, IRF8, HSP90B1, PRAME, FRMD4B, FADS3, SERPINB9, IGF1, FCGRT, CLDN7, KLF10, LTBP2, EPS8L1, GIMAP6, SPINK4, SLC7A5, EPHX1

Decreased expression (250):
PCNA, RPS4Y1, SNAP25, LTF, CCNF, ZBTB18, PRKACB, IKZF1, DEGS1, HOPX, NUSAP1, PPP3CA, CENPU, NELL2, CDCA4, CEP15, KDM5D, CHGB, RAMP1, NVL, TXNDC9, SPOCK1, GINS1, QPCT, CST7,
BAMBI, LPAR1, LYPLA1, RNASE3, CCP110, SSX2IP, NUDT11, TMX4, SLC6A8, LAGE3, MEN1, PCLAF, CHN2, HBD, DEFA4, PIP, CKS2, SCD5, RPA3, ABHD4, SLC1A1, OLFM1, FGFR3, NQO2, GNG12,
ITGB3BP, SLC37A4, SORD, SEPTIN10, RNH1, SYT1, MMD, CNPY3, DNAJC12, WASHC4, CLU, PACSIN3, MAPT, MTCL1, RMI1, TOB1, DHDDS, G6PD, AFP, TSEN2, CETN2, EIF1AY, CAMK2N1, RPS17, NSL1,
NME4, DKK1, WNT5A, CD3E, SAP30, NANOG, PCSK1, RNASE2, EMP3, CPOX, PDE1A, CCL5, SHTN1, TXNIP, DCT, APMAP, CTBP2, TNFSF13B, HOXC6, AMDHD2, CD3D, ABCC4, UNG, LGALS3, CHEK2,
VCAM1, TEX30, PDGFC, CGRRF1, NAV3, CPS1, TKTL1, TSNAX, MYBPC1, ADAM9, CKAP2, ATG3, LTBP1, NFE2L2, ARL6IP5, ABHD10, AKR7A2, LSM3, SLC26A2, FBP1, ZNF652, PPA2, TRAPPC4, HS3ST2, NREP,
PSPH, NDUFB6, PTGES, CREBL2, DCLK1, BCAS2, ALAS2, GGCT, COMMD8, SNRPG, RPS5, TMED3, NTS, RBM3, VSNL1, TBX2, SLC24A3, PRIM1, ZIC1, GAS1, PDLIM3, DSTN, OSBPL8, PF4, TSPAN8,
E2F2, HLTF, INSM1, AKR7A3, PIP4K2A, HMGN4, NPR3, OSGEPL1, SLC4A1, ABHD6, NIBAN1, CCNG1, UBL4A, CXCL5, GSTM3, CRISP3, ELOVL6, ZNF589, ITGA4, QDPR, DES, AZF1, INA, MIR124-1HG, GUSBP3,
HS2ST1, AKR1C3, ATP2A3, HMGB2, SH3BGRL, HAL, NDUFB5, PRDX2, CGA, FAM111A, TRH, FAR2, MGP, IL2RG, RBL2, ACSL4, GSTO1, EDRF1, SLC17A7, RPL36, CXCL14, TENT5C, RPS25, VBP1, EPHA4,
MANSC1, HPRT1, RBX1, NUP43, IGF2BP3, AURKA, CAMP, TMEM38B, BEX1, POLE2, DCXR, PLOD2, LY86, KLRB1, TMEM45A, AHSP, PRKCB, BCAS3, NAAA, MTARC2, DKFZP586I1420, ZBTB16, FAM234B, PRKCQ, NQO1,
ELOB, EEF1E1, MSRA, STMN2, CCL13, PSMD6, SH3GL3, C1orf115, CD8A, PAQR4, SAR1A, TYMS, SRPRB, BASP1, ANXA4, CCNE2, HELLS, MTARC1, DNAJC15, RAB33A, BPHL, COX7B, PIN1, IARS2, SLC30A3

Set: S100A2
S100 calcium binding protein A2. The protein encoded by this gene is a member of the S100 family of proteins containing 2 EF-hand calcium-binding motifs. S100 proteins are localized in the cytoplasm and/or nucleus of a wide range of cells, and involved in the regulation of a number of cellular processes such as cell cycle progression and differentiation. S100 genes include at least 13 members which are located as a cluster on chromosome 1q21. This protein may have a tumor suppressor function. Chromosomal rearrangements and altered expression of this gene have been implicated in breast cancer. [provided by RefSeq, Jul 2008] (NCBI Entrez Gene Database, 6273)
Link: https://ncbi.nlm.nih.gov/gene/6273
